Organism: Homo sapiens
Source: Enrichr library LINCS L1000 Chem Pert
Set type: genes differentially expressed after treatment with a drug or compound
Resource: https://clue.io/

Up-regulated or higher (84):
- CCDC57 (coiled-coil domain containing 57)
- APBA1 (amyloid beta precursor protein binding family A member 1)
- ADAM20 (ADAM metallopeptidase domain 20)
- POLD4 (DNA polymerase delta 4, accessory subunit)
- ZNF821 (zinc finger protein 821)
- MAIP1 (matrix AAA peptidase interacting protein 1)
- TUBB6 (tubulin beta 6 class V)
- GDI2 (GDP dissociation inhibitor 2)
- NFX1 (nuclear transcription factor, X-box binding 1)
- EDA (ectodysplasin A)
- ANAPC5 (anaphase promoting complex subunit 5)
- BTF3P11 (basic transcription factor 3 pseudogene 11)
- C5 (complement C5)
- CORO1A (coronin 1A)
- CDH3 (cadherin 3)
- COCH (cochlin)
- TAF1A (TATA-box binding protein associated factor, RNA polymerase I subunit A)
- ERAP1 (endoplasmic reticulum aminopeptidase 1)
- PPP2R5D (protein phosphatase 2 regulatory subunit B'delta)
- DYSF (dysferlin)
- DENR (density regulated re-initiation and release factor)
- GRM4 (glutamate metabotropic receptor 4)
- COA1 (cytochrome c oxidase assembly factor 1)
- CCL25 (C-C motif chemokine ligand 25)
- CYP2W1 (cytochrome P450 family 2 subfamily W member 1)
- TRIB3 (tribbles pseudokinase 3)
- CDK13 (cyclin dependent kinase 13)
- ELP3 (elongator acetyltransferase complex subunit 3)
- LSM14A (LSM14A mRNA processing body assembly factor)
- APEH (acylaminoacyl-peptide hydrolase)
- CDHR1 (cadherin related family member 1)
- SPINK2 (serine peptidase inhibitor Kazal type 2)
- ANKRA2 (ankyrin repeat family A member 2)
- P4HA2 (prolyl 4-hydroxylase subunit alpha 2)
- KCNQ1 (potassium voltage-gated channel subfamily Q member 1)
- ELK4 (ETS transcription factor ELK4)
- JUN (Jun proto-oncogene, AP-1 transcription factor subunit)
- GRID2 (glutamate ionotropic receptor delta type subunit 2)
- PRKAG2 (protein kinase AMP-activated non-catalytic subunit gamma 2)
- FBXO9 (F-box protein 9)
- PLSCR1 (phospholipid scramblase 1)
- DTL (denticleless E3 ubiquitin protein ligase adapter)
- BCAT2 (branched chain amino acid transaminase 2)
- ASGR1 (asialoglycoprotein receptor 1)
- BRAP (BRCA1 associated protein)
- MARS1 (methionyl-tRNA synthetase 1)
- CBLL1 (Cbl proto-oncogene like 1)
- IL17RC (interleukin 17 receptor C)
- DSP (desmoplakin)
- IGHMBP2 (immunoglobulin mu DNA binding protein 2)
- EI24 (EI24 autophagy associated transmembrane protein)
- GNAI2 (G protein subunit alpha i2)
- CHRD (chordin)
- TRIM13 (tripartite motif containing 13)
- AKAP13 (A-kinase anchoring protein 13)
- ANKMY1 (ankyrin repeat and MYND domain containing 1)
- GABBR2 (gamma-aminobutyric acid type B receptor subunit 2)
- CD33 (CD33 molecule)
- FGA (fibrinogen alpha chain)
- NVL (nuclear VCP like)
- HEATR1 (HEAT repeat containing 1)
- ASPHD1 (aspartate beta-hydroxylase domain containing 1)
- RAD50 (RAD50 double strand break repair protein)
- UTP25 (UTP25 small subunit processome component)
- AK2 (adenylate kinase 2)
- SHB (SH2 domain containing adaptor protein B)
- VAPB (VAMP associated protein B and C)
- C2CD5 (C2 calcium dependent domain containing 5)
- CUL5 (cullin 5)
- ARIH1 (ariadne RBR E3 ubiquitin protein ligase 1)
- GNAO1 (G protein subunit alpha o1)
- HCCS (holocytochrome c synthase)
- VWA7 (von Willebrand factor A domain containing 7)
- GYS1 (glycogen synthase 1)
- CASKIN2 (CASK interacting protein 2)
- BRD3OS (BRD3 opposite strand)
- C2CD2L (C2CD2 like)
- ASRGL1 (asparaginase and isoaspartyl peptidase 1)
- HEMK1 (HemK methyltransferase 1, mitochondrial release factors N(5)-glutamine)
- CCND2 (cyclin D2)
- ADH5 (alcohol dehydrogenase 5 (class III), chi polypeptide)
- KLHL26 (kelch like family member 26)
- DLG3 (discs large MAGUK scaffold protein 3)
- PSMA7 (proteasome 20S subunit alpha 7)

Down-regulated or lower (43):
DAG1, BSPRY, ADRB3, SSBP2, CCND3, SMNDC1, PREPL, CHRNA3, IL1R1, CENPC, ZNF451, OR10J1, CALR, GMDS, EML3, DPP6, ICAM3, STAMBP, HOXA10, ILF2, ZMYM2, ATP5F1D, HTR5A, CCNB1, HSPG2,
DUSP7, PTK2, FKBP4, HNRNPH2, HADHA, UBE3B, DNAJC22, SMARCC1, BMP1, UBE2J1, ASPH, API5, YRDC, AP1M2, DCAF8, EAPP, CR2, CCL5

Gene set: CPC006 PL21 6H-sid 26681509-88.8
